# Dld-1 Block Crm1 Leptomycin GSE148560 1

Organism: Homo sapiens
Source: Enrichr library RNAseq Automatic GEO Signatures Human
Set type: genes differentially expressed between conditions of a GEO RNA-seq study

Up-regulated or higher (250):
RIGI, RP11-542C16.2, PABPC1P1, DELEC1, DOCK7, KIF15, H3P16, EZH2, DLG1, MTFR2, GAD1, AC013264.1, TRAPPC3, NUDT13, NECAP1, SMIM11B, NRP1, ANO6, RBM34, VWA8, PIP5K1A, PDGFB, TANGO6, ARHGEF33, RMC1,
PROM1, CSMD2, STIMATE-MUSTN1, PLK2, RP11-59H1.1, NBPF1, SCGB3A2, HBEGF, HSP90AA1, CETN2, DHFR, LRPPRC, ERLIN2, TMEM260, FBXO38, SULT1A3, ARL17B, CTD-2331H12.8, MEGF6, DYM, LURAP1, LILRA6, NPIPA3, KLF6, BMP4,
LAIR1, TULP2, FABP5P7, CTD-2228K2.2, AXIN2, PIP5K1B, RHOBTB1, SMN2, RP11-313P13.4, TRIM7, BICRA, AC090094.1, RP11-1415C14.3, TIPARP, NDP, MBOAT2, PRR11, HSPE1-MOB4, UGT1A1, GDA, TNIP3, CPD, AHRR, NT5C2, UGT1A7,
APOL4, SLC22A5, ANKRD13C-DT, TCEA3, AL513412.1, NAALADL2, BRD7, CTD-3138B18.4, CLK3, RAP1GDS1, BZW1P2, KIF2A, RP11-215A21.2, LDAH, LRRC42, PEX1, GFPT2, TMEM181, SYT16, PTPN13, L2HGDH, FAM3C2P, MYLIP, COL1A2, UPK1B,
VIRMA, PRDM1, ERVFRD-1, RCSD1, RABGAP1, TTC13, PDZD4, FGD2, KIR3DX1, NUCB2, NPIPB4, HES2, CTD-2535L24.2, RP11-212D19.4, FAM163A, FAM234B, EIF3J, KIT, RPL22L1, PA2G4P4, UGGT1, CCZ1B, TBCA, ZNF14, GNPAT,
GADD45A, AC006978.6, EIF2AK2, RP11-56B16.2, BNC2, PALS2, POLR1E, YWHAE, CCN1, RHEBP1, SNX5, CTD-3105H18.14, CYP1A1, KCNN2, B4GALT5, RABEP1, IL24, RP11-213G2.1, CEMP1, SCIN, PROX1, INPP5B, TMLHE, LRRK1, PDSS1P2,
GTF2IP1, BTF3L4P2, MCU, BNIPL, TPR, ZRANB3, GRAMD2B, CUL1, COMMD3-BMI1, PPP1R15A, AXDND1, TGFA, IL11, ARHGEF28, AL109927.1, RUFY2, ZNF565, TLCD4-RWDD3, CHURC1-FNTB, RRH, DAND5, BMPR1A, TMEM45B, METTL15P1, ZNF627,
VDAC1P8, LYPD1, OTUB2, PIM1, RP11-617J18.1, B4GALT4, TSPAN5, ABRACL, RSPH10B, ATP6V1E1, IL5, CALCA, SLC9A7, ZNF564, ATF3, KIRREL3, CSMD3, POGLUT2, CEACAMP10, CALML4, EFCAB13, IYD, CH507-42P11.8, LEKR1, RP11-717K11.2,
EPC1, ABC7-42404400C24.1, TMC7, CYP1B1, AC096949.1, PIBF1, MTIF3, RP11-449H3.3, MAT2A, RP11-632K20.7, HMGB1P3, TPPP, PKNOX1, CYP26A1, RGS16, THADA, KIF25, LRIG2, DYNC1I1, ERRFI1, ZNF528, SFTA2, SHPRH, STMND1, RP11-500M8.7,
USP42, CNTN2, AL590235.1, GPRC5B, LPXN, EDC3, NBPF3, MSH3, NBPF11, RND3, GRK3, UGT1A6, SGK1, CEP57, ENPP6, AC006509.7, TTLL6, GTF2H2B, BTRC, RGPD8, CPAP, HOXB3, HES1, TMEM192, DNAJB5

Down-regulated or lower (250):
ABC14-864958H18.2, ABHD17A, AC093162.5, AC127070.1, AC243687.1, ADAM8, ADAT3, AKAP17A, AMDHD2, AP5B1, ARFRP1, ARMC5, ASAH2B, ATOSB, ATXN1L, B3GNT2, BACH1, BET1L, BOLA2, BORCS6, BTG1, C19orf48P, C1QTNF8, C2orf69, CARD9,
CDK20, CDK3, CDK5R1, CFAP119, CHLSN, CHRD, CHST3, CLCN7, CLDN23, CLDN4, COL7A1, COL9A2, CRACR2B, CYB561D1, DHRS4L1, DIPK2A, DNAJB9, EDC4, EGLN2, ENC1, ETV3, EVL, EXOC3L1, FADD, FAM110A,
FAM13C, FBXL14, FBXL15, FBXL3, FBXO46, FEM1B, FEM1C, FNDC11, FOXA1, FRAT1, FUT1, FUT9, GIGYF1, GJB3, GLI4, GLTPD2, GPANK1, GPR37, GSTT2, H1-10, H2BC19P, HELZ2, HILPDA, HMCN2, HOXA11,
HOXB13, HPS6, HSPA1A, ICAM5, IER5, IFITM4P, IFT70B, ING1, JMY, KBTBD2, KCNH3, KCTD11, KLF5, KLHL28, LDB3, LENG9, LHX3, LMNTD2, LOXL1, LRATD1, LRFN4, LRRC73, LY6G6E, LYPD3, LYSMD3,
MAFF, MAFG, MAML1, MAN2C1, MAP3K11, MAPK1IP1L, MAPK8IP3, MATCAP1, MCL1, MED9, MEPCE, MICE, MRFAP1L1, MSX2, MTRNR2L1, MTRNR2L11, MTRNR2L12, MTRNR2L8, MYADML2, MZF1, NANP, NPDC1, OGFR, OTUD1, P2RY1,
PAQR6, PARD6B, PCF11, PELO, PEX11G, PEX12, PHF13, PHLDA1, PKD1, PKDCC, PLAGL2, PNRC1, PNRC2, POU2AF3, PPP1R10, PPP1R3D, PRMT2IP, PROB1, PRRT2, PRRT3, RASSF7, RBAK, RHOB, RIMBP3B, RNF113A,
RNF139, RNF168, RNF19A, ROM1, RP11-1060J15.3, RP11-1212A22.1, RP11-196G11.1, RP11-274B21.2, RP11-561C5.4, RP11-618P17.4, RP11-849F2.10, RP11-958N24.1, RP3-465N24.5, RP5-966M1.6, RPL41P2, RPUSD2, RTL10, RTL6, SERTAD2, SERTAD3, SHC3, SLC16A14, SLC25A28, SLC26A1, SLC30A1,
SLC33A2, SLC45A2, SLC67A1, SLC7A5P2, SNORC, SOWAHC, SP4, SP8, SPATA25, SPRY2, SULT1A4, SYT8, TBX2, TEDC1, TENT5A, TET3, TIGD5, TMC8, TMEM129, TMEM250, TMEM86A, TMEM95, TNFSF9, TOPORS, TPGS1,
TRAPPC14, TREX1, TRIM17, TRMT61A, TSPYL4, TWNK, UBALD1, UBBP4, UBE2F-SCLY, UQCC4, UQCRFS1P1, URAHP, WASH5P, WDR20, ZBTB14, ZBTB3, ZBTB34, ZBTB43, ZBTB45P2, ZBTB5, ZBTB6, ZBTB7B, ZBTB9, ZC3H12A, ZCCHC3,
ZFP36L1, ZFP36L2, ZFTRAF1, ZKSCAN8, ZNF112, ZNF12, ZNF181, ZNF235, ZNF263, ZNF264, ZNF281, ZNF316, ZNF407, ZNF48, ZNF497, ZNF512B, ZNF574, ZNF629, ZNF646, ZNF696, ZNF749, ZNF780A, ZNF92, ZSCAN2, ZXDB

Study: GSE148560
